GDF15
Homo sapiens, Harmonizome dataset CM4AI KOLF21J CRISPRi Gene Perturbation Atlas

growth differentiation factor 15. Bone morphogenetic proteins (e.g., BMP9; MIM 605120) are members of the transforming growth factor-beta (see TGFB1; MIM 190180) superfamily and regulate tissue differentiation and maintenance. They are synthesized as precursor molecules that are processed at a dibasic cleavage site to release C-terminal domains containing a characteristic motif of 7 conserved cysteines in the mature protein.[supplied by OMIM, Oct 2009] (NCBI Entrez Gene Database, 9518)

Set type: gene perturbation
Association: gene-gene perturbation associations by differential expression of gene A following perturbation of gene B
Measurement: gene expression by RNA-seq

Increased expression (247):
SMIM31, ELOVL3, LRRD1, PRTN3, IFIT1B, CSRP3, KLK15, LRRC74A, UMOD, KCNJ15, APBB1IP, C22orf42, MS4A13, FAM177B, CST7, CLDN34, DBH, AJM1, TEX29, KCNK4, IHO1, BPIFC, SIGLEC5, PTH2, TRIM15,
OR10A2, LRG1, APOA2, MAGEA6, UGT1A7, TNNI1, AFM, SIRPB1, HYAL4, PKP1, SOX18, GLYAT, RSPO1, RSPO3, TSHZ1, CLEC14A, REM1, NMUR2, TDO2, STEAP4, ERAP2, FGF7, ABRA, TBATA, MUC22,
ADH1A, DIRAS2, SHCBP1L, NR2C1, GUCY2F, TDRD6, KHDC3L, CPB2, NPIPA8, OR52I2, SCGB3A1, TEX46, FOXN4, MAGIX, KHDC1L, SYT15, CNTN5, LTF, WDR93, LRRC72, PNLIPRP1, GPR35, ZAR1, GARIN6, H2AP,
ELOA2, CABCOCO1, CBLIF, GK3, ELOC, C3AR1, FMR1NB, TBX3, GZMA, GPR4, CFHR5, SLC6A7, CDH5, AKR7L, PI16, KNG1, SERPINA11, ACR, PCDHA7, DMP1, TLR4, OVOL3, PTP4A1, FCER2, LIX1,
NXPE4, CLDN2, VIT, SPINK4, GPR17, ALOX5AP, TMEM132E, MRLN, SERPINB7, EFCAB3, SERPINB10, CLRN1, TAS2R50, RNASE11, SPZ1, APOF, APOH, KIF4B, PRSS57, ELANE, ZMYND10, GABRD, PMP2, SUPT20HL1, IL13RA2,
PLET1, SPATA3, KCNA5, IL26, HPGDS, MGP, MEPE, VMO1, GALNTL5, BCL2A1, CAPSL, LGALS14, ALDH3A1, CPA2, MEFV, CIMIP2B, BCO1, CLEC18C, ABCB1, PLCD4, PSG9, NGB, FADS6, SLC34A3, ANGPTL5,
SDSL, CHRM1, PF4V1, OR56B4, ATP6V0D2, ANKRD1, ADAM20, PXT1, TGM1, USP17L2, SLX1A, TGM4, PAGE2B, SLC7A4, AMER3, SGK2, RAC2, DNAI3, ITLN2, TFDP2, IFT52, SGCZ, INSL6, ODR4, ANKMY1,
MAP7D1, AGPAT2, NAV2, ACSM3, MFSD12, INTS15, MAGEA12, SMIM30, ZFPL1, CYP26C1, C1QTNF9B, VTCN1, PCDHA11, OXT, GOLGA6B, FAM50A, APELA, PSMC2, FBL, CRTC2, HMGB1, HMGCR, UBL7, CUTA, PSMC5,
CSNK2A3, NPB, LRRC36, CRYBA4, NLRP7, CYP2A13, BMX, G0S2, KCND2, COL9A3, ZDHHC6, VPS13B, SLC25A14, EPPIN, CBR1, SLC52A2, USP1, PCDHA6, ZNF180, PLAAT5, ETFRF1, FCGRT, SELENBP1, ITPKB, ALMS1,
RPS5, KDM4C, CCDC127, RIGI, ZMIZ2, ZNF35, ROGDI, H2BC11, NEK8, GNAT2, LMCD1, TCF20, CENPW, E2F4, ST6GAL1, RPL24, MTREX, POLR2H, TMEM170B, RPS11, ZSCAN18, ZSCAN9

Decreased expression (118):
ADAMTS9 FAM151A NLRP1 PCDHB9 LCN15 FZD1 AMOTL2 APOBEC2 KCNE2 SPINT4 LOX DGCR6 DDX53 HTR4 GABRB1 OSR2 ASPA CORO6 CRIP1 PPEF2 HHEX ATP13A5 SLC6A17 LOC122526780 MOS
NCOA2 TMPRSS4 KCND1 PRRT1 NPNT ITGA10 ERVV-2 C2CD4B MAB21L2 ANXA10 TBX10 AKNAD1 KLK7 DRC5 TMEM216 CFAP221 ATP2B2 FKTN KIAA1549 MED1 EFEMP2 TOX3 TEN1 TCF7L2 TRUB1
MAP3K10 EEPD1 TNPO3 COL6A3 DXO TMEM17 ARHGAP25 RBM41 SYNJ2BP RPS29 GADD45B RASGRP3 POGZ DIXDC1 HSPB8 ABCB10 PBX2 CACNA2D4 ZNF221 TTLL13 ANKRD12 YIPF6 ZP3 TMEM128 SLC27A4
NR1H3 RABGGTB C1QTNF6 PACSIN2 TRAPPC2B DNM1L HACD1 ATP5PD FSAF1 SHKBP1 FERMT3 CALU FIGNL2 KCNMB1 ASB14 SALL4 EML1 SNX14 RNF24 SHROOM3 CNNM4 ATP9A STMP1 VSIG10L SMARCA4
TMEM59L TCTA GRM5 JAKMIP1 ATRAID NRG2 SLC1A3 RAE1 LYPLA1 BAALC RFC1 PLCL2 NHLRC2 TCN2 TUBA8 SARAF PCNX2 FAM222B
